Gene list: ALK druginhibition human GSE50803 sample 1957
Species: Homo sapiens
Database: Enrichr library Gene Perturbations from GEO
Study: GSE50803
Set type: genes differentially expressed after knockdown, knockout, mutation or overexpression of the named gene
Resource: http://www.ncbi.nlm.nih.gov/geo/

Up-regulated or higher (226):
LGALS1, CENATAC, PCNA, MIR663AHG, SACK1D, KPNA2, PRR11, C6orf62, PNMA1, MT-ND2, OSBPL9, SERINC1, GATAD1, FDFT1, SPDL1, NDC80, MYL6, PSMC1, HJURP, RPL32, RPL36A, HMGN2, MAT2B, MT-ND3, RPL34,
NDUFA12, EEF1G, HLTF, DEK, RPS5, NEIL3, COPB1, PPIA, SNRPD2, UBE2C, BLVRB, NORAD, STIL, MELK, CENPE, PSAP, CDC20, KIF20A, BMI1, HSPB1, NEU1, ARL8B, EEF1A1, TPX2, CREG1,
CAPNS1, SDHAP1, GAPDH, CCNB1, CDCA7, YPEL5, HMMR, RPL3, PSMB4, ANKIB1, CDK1, RPL28, SFN, RPLP0P6, HMGCS1, ARMCX6, DLGAP5, LASP1, KHDC4, ASPM, FTH1P5, KIF2C, RACGAP1, RPL13, ZWINT,
SNHG1, RPS19, HDAC1, ZFAS1, NFE2L1, CLTC, PJA2, NCAPG, MKNK2, UBE2A, PDHB, ANKMY2, ZCCHC8, CDCA8, SLC25A40, NONO, KIF11, RPS16, FTL, SMC4, TTK, QARS, NEK2, RPS4Y1, TOP2A,
HMGN1, RPL18AP3, MTMR4, CKAP2, RPS29, SERTAD2, MT1X, PLK1, ISCU, MT2A, GPX4, RPSA, MKI67, TRAPPC8, H3P6, CCNG2, MRPS24, RPS9, ACTG1, SAMSN1, RPS2, MT-ND4, SLC25A3, ANXA2, HMGB2,
EZH2, CCNG1, HSPA13, TMSB10, ATF4, AURKA, RPL39, RPS4X, CBX1, RPL29, RPS23, PSMD2, HMGN3, CDKN2C, MT-CO2, HLA-A, SPAG5, RPL41, RPL7A, RPL11, SRSF5, ESPL1, TUBB, PRDX1, TOB1,
SAMD9, RPS13, RPS3A, DCAF6, SNHG6, EEF2, AP2M1, ARID1A, CDKN1B, SNHG32, SLC38A2, RPL9, KIF18B, PRC1, FTH1, RPS3, NUSAP1, C2CD5, PTTG1, RPS20, DYNC1I2, TXNIP, RPS18, HMGCR, ANLN,
SLC25A5, RPL13A, RPL23A, H2AZ2, BASP1, ANXA2P2, CKAP5, CTDSP2, LBR, MT-CO1, NCOA4, PPP1CC, VEZF1, PNRC1, RPS7, EZR, ADI1, AKR1B1, RPL22, AKAP9, RPL4, GNAI1, UBB, TUBA1A, SLC25A6,
CALM2, CEP55, TRMT5, RPLP0, SUMO2, PNRC2, ARL6IP5, MTCH1, NEK7, NPTN, H4C3, UBC, DYNLL1, ARL6IP1, BEX3, YWHAZ, RPL13AP6, BUB1B, ANXA1, CDK7, RPL12, PCLAF, DHX40, MT1HL1, HNRNPA1P10,
RBBP7

Down-regulated or lower (374):
EGR1, SAT1, SLC1A5, CD300C, AQP9, SLC2A3, PPAN, CEBPZ, EXOSC4, ETF1, GALNT3, UPK1B, GLUD1, DYNLT1, TRIAP1, EBPL, MALL, HNRNPAB, TGM2, EMG1, SLC20A1, RPIA, TNFRSF8, CCT2, KIF21B,
CD274, CST7, RUBCNL, HS3ST3A1, DDX21, ID2B, CHST2, CCT8, ALKBH2, FABP5, DHX15, PSMA6, NDUFS6, ARHGAP15, TIFA, LAMB1, FCER1G, FLOT1, SRM, YWHAG, IFNGR1, KLF10, GEMIN5, CYTIP, LRP10,
ALKAL2, GADD45A, YTHDF1, LOC100505500, SINHCAF, RPF2, UGCG, MRPL36, IL1R2, NOLC1, STING1, CDV3, UBE2N, DNTTIP2, PLAUR, C14orf119, PITPNB, SLC25A32, RXYLT1, RPL22L1, GTPBP4, TOMM40, IL2RB, BAZ1A, LCP1,
SLC51A, POLR1G, GADD45B, BCL3, GNL2, GNPNAT1, PA2G4, FASTKD3, SYNCRIP, DUSP6, SLC39A10, LYAR, MAT2A, NAMPT, TRMT10C, RCAN2, DNAJA1, PRNP, RND3, CCDC71L, SLCO4A1, SPHK1, AHSA1, ABCE1, POLR1C,
ARPC5L, SLC7A5, CNBP, CIAO2B, G0S2, CTSL, GZMA, CCND3, NXT1, ACSL1, HNRNPF, GAR1, UBE2Q2, PNP, VDAC1, IER3, BIRC3, SELPLG, JUNB, SNHG15, YTHDF2, SERPINB1, ZFP36, UPP1, IMP4,
SLC19A2, UHRF2, UCK2, BOLA2B, USP32, NMI, TAF9, IL2RA, IMP3, NOP56, THAP12, RPL36AL, EPAS1, CTBP2, MYBPC2, NHP2, LINC01000, DTX3L, PLD6, NEDD8, RPL7L1, PPA1, FKBP11, BCL2A1, HSPE1,
PFDN2, TOP1, SGK1, ATIC, GYG1, MRPL3, DCTD, RGS2, POP7, LIMK2, SLC39A4, PIK3AP1, PALM2AKAP2, SLC27A2, TNFRSF21, ATP13A3, NOP58, NOAZFP, TIMP1, PLSCR1, IER2, ALAS1, GTF2H2, KARS1, BHLHE40,
FBN1, TWF1, BZW2, IFI16, CD93, GALNT2, THUMPD2, MLKL, MYC, CHST11, WDR12, NOB1, STK17A, NKG7, CLIC1, HS6ST1, PPIF, GRPEL1, CCT6A, GGCT, HSD17B7, SH3BP5, SLIRP, TNS3, TMEM260,
GZMB, TXLNG, GNG10, CEBPB, BOLA2, PTMAP5, PFKFB3, SEH1L, UAP1, MRFAP1, NFIL3, FXYD5, BZW1, ARPC1B, PRF1, PGS1, TSR1, PUS7, STEAP1, GNL3, TRIM27, PRDX4, TNFRSF10D, HS3ST3B1, BATF3,
PPRC1, CD163, SRXN1, EIF2S1, PNPT1, ANXA3, HIF1A, NGRN, NPC1, NOP16, PPIB, NIFK, PTGES3, TOMM5, PLGRKT, MRPS30, ARF4, SLC43A3, RNF149, HSPA1A, NFKBIA, TRMT6, RASA2, IL6R, CEMIP,
ENOPH1, RRS1, GEMIN6, NOP10, EEF1E1, IRF2BPL, SLC2A14, MTUS1, DKC1, ZNF217, COL6A3, ADAM19, BCL6, FAM107B, SNHG17, EIF3B, NOD2, CCDC86, DIMT1, TPI1, MFF, GPR84, RGS16, NAA50, NOC3L,
PNO1, DPY19L1, IRF8, GSTO1, CCL20, ELOC, DCTPP1, STAT3, NIP7, BYSL, TOMM6, WDR3, DDIT4, PCBP1, HSPA5, RFTN1, KIR2DL4, CCT7, TXNDC5, TMEM185B, CDK5RAP2, PLA2G4A, PWP1, PDIA6, GARS1,
PRELID1, NLRP7, INTS13, UTP4, TM4SF1, SERPINB4, CTSB, EIF6, PDCD2L, RBMS1, LIMS3, YBX3, ID2, SERBP1, PIGY, TUBA4A, NFKBIZ, LOC731424, DDX24, NCBP2AS2, MAP3K20, RNF138, LINC01002, ABHD17C, C1QBP,
METTL5, RAC2, CASP4, DNAJB11, HK1, SLC26A4, RUVBL1, MGC12916, SRP19, NCOA7, GSAP, SNHG16, CMAHP, MAK16, TFRC, ZC3H15, MRPS17, MRPL33, LYPLA1, HSPA1B, UTP3, AUP1, AMD1, CD300A, MRPS23,
CHSY1, NDRG1, SMIM15, DEGS1, SH2D2A, NSUN2, ODC1, SOCS3, SEMA4B, NSMCE1, HPCAL1, YRDC, NOP2, AATF, PTRH2, SLC25A33, IL1RAP, GAS1, SERPINB3, SRSF7, MYO1G, EIF1AX, CDC123, EIF4A3
